Organism: Homo sapiens
Source: Harmonizome dataset LINCS L1000 CMAP Chemical Perturbation Consensus Signatures
Set type: small molecule perturbation
Association: gene-small molecule associations by differential expression of gene following small molecule perturbation
Measurement: gene expression by L1000 assay

Increased expression (4):
HOXC6, FAM111A, ZC3H14, GRHPR

Decreased expression (3):
PIK3CA, PFN1, IFITM1

Gene set: BRD-K26779385
